Organism: Homo sapiens
Source: Enrichr library LINCS L1000 Chem Pert
Set type: genes differentially expressed after treatment with a drug or compound
Resource: https://clue.io/

Up-regulated or higher (184):
NRG1, ATP6V0E2, ADH5, CHMP1B, COQ8B, AQP1, EDEM3, LGALS4, MBNL3, ERAP1, YJU2, CPS1, FBXL12, RFC2, DICER1, HSPH1, ADRA2A, NOS3, GRN, FBXW10B, HNRNPH3, MELK, ITPR1, ZNF586, TOMM70,
SUB1, DHPS, RARB, AK2, AKAP8L, AURKA, ERG, ADCYAP1, PRCP, IFNA2, CDHR1, METTL16, HOMER2, EN1, GGT5, APOOL, ST3GAL6, DTL, MARS1, CCL25, PKP3, IGHM, ITM2B, MPC2, CSTF1,
BSPRY, BMP8A, GNAS, PNLIPRP2, SORBS3, JPT2, ARHGEF3, AAK1, ANKRD17, AMIGO2, LAP3, GLUL, RETREG2, EPS8, CFH, REG1CP, ATP11A, BATF, APEH, EP300, ANK1, DPM2, PMAIP1, EMC7, DUSP5,
CCR9, ARHGAP35, DSN1, PPP2R5D, PTPRJ, HIGD1B, HNF4G, IL4R, REEP5, CACNG5, SMC1A, BAZ2A, C5, FN1, BMP10, COL11A2, DLEC1, EPOR, CNTN1, GABRB3, C1QA, SH3BP5, PTK2B, AASS, ALX3,
SIRT3, FZD2, ARIH1, NPBWR2, AKAP9, CD84, HOXD1, WDR26, FZD3, BCLAF1, AMZ2, RHOV, ERLIN1, PRKAG2, DTNA, UBE3B, COPZ2, CCZ1, ARHGAP33, MAP7D1, B4GALT4, AGO2, HSP90B1, C11orf71, DDX28,
UBE2C, ASIC2, ARID5B, PAX8, PRKAR1B, OSGIN1, ATF1, ARHGAP25, HLF, CNPY2, ZC3H7B, CORO1A, ATXN10, DMWD, MNAT1, APOE, ATXN7L1, CD44, CEP76, DSG2, KXD1, PMP22, AKR1B1, ATP6V1E1, NR2F6,
DHRS2, CALU, CTRB2, PHGDH, BBX, UTP14A, CLDN7, CIB2, SLC14A2, KIRREL1, APBB1, GLRX, CLCNKB, HNRNPAB, CASP8, NABP1, CTBP1, MMP1, PRKAR1A, BMP7, KIF5C, DCTD, ITGB3, GLRX3, ESR1,
CENPI, GOLGA2, AP2S1, BHMT, BCR, NREP, CLIP1, HAS1, TBC1D1

Down-regulated or lower (63):
ACAT1 ACOT7 AGER AGXT APOC2 ARF1 ARL6IP4 ASB4 ATP8B2 ATP9A BAZ1B BLTP2 BLVRA CACNA1S CAPN1 CCNA1 CD7 CD80 CDC5L CDK9 COL4A3 CSGALNACT2 CTNNA1 CTTN DNAJC15
DOT1L DUSP7 DYNLT3 EFCAB14 GALR3 GATA3 GMNN GNPDA1 HNRNPH2 HRH3 HSPA1A HUS1 ICAM3 JADE2 KRAS LHX1 LPGAT1 MACF1 MDN1 MICALL1 NAV2 NOS2 NRF1 NRSN2 PAFAH1B3
PFKL PRDX3 RAP1GDS1 SMNDC1 ST7 TCF12 TMEM109 WHRN WSB1 XBP1 ZSCAN16 ZYX ZZEF1

Set: CPC006 PL21 6H-BRD-K92317137-10.0
